Gene list: BRD-K59185421
Species: Homo sapiens
Database: Harmonizome dataset LINCS L1000 CMAP Chemical Perturbation Consensus Signatures
Set type: small molecule perturbation
Association: gene-small molecule associations by differential expression of gene following small molecule perturbation
Measurement: gene expression by L1000 assay

Increased expression (349):
ATG16L1, E2F2, COL9A2, TMEM8B, FOXJ3, ZNF593, SLC18A3, CCR7, NUDT4, DIPK1A, LTBP1, RBKS, BEAN1, ANK1, PPP1CB, PIK3C3, ST8SIA1, CD40LG, IBA57, OPRL1, LOC100130331, BATF3, FAM90A1, CSH1, NOS3,
GPR157, MMP20, HMGB3, CASQ1, KCNIP1, CTTN, ENO2, PIGL, HAL, SIRPB1, LCAT, RUBCNL, NPEPL1, CRYAA, CNTNAP1, RHCE, LTB4R, LRPPRC, USP7, HYAL4, CSF2, SLC2A1, BLK, KLHL28, ODAD2,
CDC37L1, POLR1C, NR1I2, LBH, LAX1, FAM20B, CA5A, SPOCK2, MASP2, TUBBP5, GPX3, FOSL2, RANBP10, TIMP3, MRPS2, NR5A1, NT5DC3, SPP2, OSTM1, SYNM, TNFRSF17, CPED1, HK1, ARHGEF26, CEBPB,
SMPDL3A, CDA, CHMP2A, PROSER1, GYPE, CCDC69, ATP5IF1, RCOR3, RIOK3, F11, GPR25, NSUN7, CHST2, COL19A1, CALCA, GNA14, DPP6, ACSL6, HTR1D, TAC3, DCUN1D4, APOBEC3G, WASF3, CD27, ITGA7,
PINK1, RBMX2, GHRHR, HOXC11, SLAMF1, CALCR, LMOD1, CARD9, DNASE1L3, MS4A4A, TNS1, SLC22A1, ERMAP, KLF1, CGB3, CIT, IRGQ, MYT1, MTF2, FSHB, LGALS3, SPTA1, CLBA1, PSG6, KCNF1,
PRDX2, DAP3, KAZN, CDH17, ULK4, SH2D1A, SSR4, CACNB2, IGFBP4, EPHX1, RALYL, CCNL2, GRIA4, PQBP1, LARP4, RFX5, GUCY1B2, OR2S2, ZMAT3, CXCL12, PAEP, FAXDC2, SLCO5A1, DDX42, PIPOX,
CLEC4M, RASA4, CSHL1, SIRT3, UFM1, CCL4, HACD1, ZFHX2, PTPRR, ACHE, MAP2K3, PSG2, PLA2G10, TEX15, JAG2, DTX3, CNIH3, FKBPL, RNASEH1, YOD1, COLEC10, NDUFA5, DDB2, TACC2, AIM2,
OPTN, SLC66A3, PLEK2, SORCS3, EPHX3, SEPTIN2, ATP10B, PHOX2A, PAK3, RBX1, GYPC, LRRC20, CZIB, CYCS, SLC22A4, AMPD1, TMOD1, NME3, OTOR, MRPL35, ASCL3, HOXD10, CD1D, PITPNM1, HOXA11,
TMEM255A, LYVE1, OXTR, SLC24A3, ART4, TRIM10, PPM1G, OR10J1, EGR2, CHRDL1, MARCHF6, EXOSC7, MEF2D, APOF, WNK1, CRYGB, RGN, POPDC2, CR1, CD46, MSI1, AGL, PROZ, CYP24A1, CDH10,
TOMM20, GABRR2, NANOG, MST1, MAPKAPK5, SIX6, IGSF9B, SPATA6L, TMEM186, CA9, NR4A3, KRT8, CTAG2, INAVA, IL3, FOXH1, PTGS1, ACSBG1, CXXC4, IL9, PRL, SH2B2, DIO3, DNAJC16, IFNG,
EPCAM, SLCO2B1, POFUT1, HLA-DOA, MRPL23, IL2RB, HBBP1, CHST3, SLC35E1, CCDC33, SSUH2, AKR1D1, PIM2, EDN2, CRNN, FIS1, OLAH, VAMP2, MTREX, PDE4A, CD160, UBA52, PLPP1, TNFRSF8, CCL22,
HCN4, CNKSR1, ADGRL3, KCNA5, ADO, TSHB, ZNF132, TENM1, LRP1B, NRL, LPCAT1, RNF123, PER2, CCR4, ABCA5, OR12D3, ZNF324, EML1, DCAF8, RC3H2, KLKB1, HOXD11, ZNF154, ATN1, DLX6,
RAC2, KLF4, UBE3C, TMOD2, STX6, GNL2, HES2, PER3, IL33, CELF1, RAB40A, ELOB, ANP32E, SALL2, AOPEP, FADS1, USP49, EPN2, CNMD, ID1, IGFBP1, SLC10A1, PPP1R3A, CTF1, SRRD,
RIT2, NAT10, GDF11, FKBP9, MRPL33, METTL8, DMTN, IFNA17, BTG2, UROD, L1TD1, NOL3, RNF208, GOSR2, ZFHX3, STEAP3, LPAL2, KCTD13, CAMK1G, MTHFR, MCOLN1, UGGT1, IER5, EIF4B

Decreased expression (307):
CASP7 GRK3 SGK1 TNFRSF21 CCNE2 SMURF2 UTP18 FMO1 EGFL7 PPP3CA RALA NOTCH1 RAB11FIP2 WASF1 TBP FSD1 TULP4 IFT57 TUBA3D STXBP6 FRMD4B RHEBP1 LAMA3 C5AR2 TCF4
TRDMT1 HS3ST1 TGIF1 NOD1 TPH1 NSFL1C STIP1 PDE12 WLS PPM1E CCP110 GSK3B CEP170 LRRC17 REXO5 PPFIBP1 STEAP1B ZNRF4 PPP1R13B MTAP LRP2 SLC15A2 LPAR4 ITGA9 FLRT2
VPS16 PRKAG2 PAQR4 KATNBL1 WBP11 TCF21 ALDOC RGL2 DPAGT1 RHOA RPS6KA2 DNAJC13 ST14 DAPK2 FANCA ITM2B TENM3 GABRG3 BLTP2 TCP1 SLCO3A1 TMEM47 STYK1 ANXA11 CPAP
PPARD CEP112 MCUB PJA1 RNF13 WWC2 OAZ3 UBQLN3 NKIRAS2 WASHC4 TMSB10 MTMR2 OCM2 CSK NPR3 STK3 BCL2 TSPAN9 DDRGK1 RASL10A SMAD5 TWF2 MOK AUTS2 BNC2
CPNE1 CD34 KIF18A AQP5 SGSM3 TTLL5 KANSL1L ARHGAP44 BTBD3 C1orf115 USP6NL TUSC3 TTC23 CEP162 RHOBTB1 STMN4 STAU2 MCTP2 CSGALNACT1 NFKBIE RBM23 WASL PRDM4 LRRC59 ACAA1
PFKFB3 CNTRL SPA17 SLC37A1 TEAD1 F11R PARP12 TBC1D5 TRPM1 JRKL CCNH VSTM4 DCX KIF20A CD2AP ANKRD28 ARHGEF3 ACTR8 IDS BDKRB1 TCF12 BMPR2 SRD5A3 SLC13A1 HADHA
GUSB FZD1 PTPRG SLC25A31 PKD2L1 SUPV3L1 PGAP3 MAP7 GOLIM4 PABPC1 ARPC1B ANKRD7 ANKRD26 PLCH1 BCL7B SLC12A8 SRPK2 CRISP2 LAMP5 SPTBN4 MYH3 SPEF1 SNRK MPPE1 ELMO1
TYMS ZNF750 MC1R CDH16 PRORP LIG3 MMP16 NDRG3 MTARC2 CDK10 GIT2 TMEM51 LHFPL2 RASSF8 ITGB6 ZNF302 PLXND1 PAK2 CD47 HNRNPD TALDO1 DNMT3A CNDP2 PIGR FES
HEATR6 PRRG1 PRPH MFSD12 TEX41 GRB7 DZANK1 SCMH1 MLLT3 APH1B FCHSD2 DENND3 CD180 STRADA SPIN1 ACOX1 STUB1 CLDN5 GRIN2C TFEC SLC22A14 RBM12B TMEM204 KLF8 MKRN3
LMO2 COL3A1 VEZF1 USP3 OR2W1 CLEC5A DPEP2 CYTH4 HMG20B NUP188 PDE4C ZNF107 IZUMO4 DNM1L BBX ZNF117 CLDN11 BRCA1 ROBO3 WDR4 TCFL5 NR2C2 ZNF529 ZFPM2 RUNX2
MKKS JADE3 MMP24 H3-3B MEOX2 SNED1 LAMB1 SIK2 DNAJC17 LDHAL6B ARL2 BTG4 ITGA6 CYTL1 PPP1R11 ST18 CDK5R1 MMP2 ERLIN2 PDXK ST7 VPS26C LRRC36 SNRPB IMPA2
SLC34A2 IL12RB2 ZFYVE16 SULT2B1 BCL3 ADD3 PCTP OLR1 CHGB MBIP SKIL PLXNC1 MYO15B TMUB2 IGFBP7 NME5 NPAT DPYSL3 SCGB1D2 HSD17B1 RAB27B MTMR14 PAQR5 SH2D4A CLEC2B
SLC49A3 ABCA8 ARHGEF7 RASIP1 ENC1 OCA2 TNNI3
